# SYK knockdown 96h HEPG2

Organism: Homo sapiens
Source: Enrichr library L1000 Kinase and GPCR Perturbations
Set type: genes differentially expressed after knockdown, knockout, mutation or overexpression of the named gene
Resource: https://clue.io/

Up-regulated or higher (300):
TNP1, P2RX4, ANG, DCP1A, CCDC40, UNC5C, CLEC3B, SYNJ2, HR44, RANBP17, PRB3, POLR3B, PATJ, SLC38A1, TBP, VPS53, TTLL5, GRK1, CACNA1G, EIF1B, PHAF1, GUCY2D, GARNL3, ERAP2, LOC100130741,
GDPD5, LOC100508797, ATP6V1G2, HNF4G, ARHGEF15, MAPK8IP3, WASF3, FDXR, ASB13, ABCG4, CPSF1, BRDT, JADE2, SNAP91, CPPED1, CEP152, AURKC, SMIM14, DYM, AFDN, AMELY, TLE6, LPAL2, PSMD11, RAD52,
PPARA, ADAM20, ASMTL-AS1, WNT16, GCN1, ASMT, CCDC85B, CPEB3, FAM182B, SHCBP1L, WDR25, FTL, TRAPPC10, NACA2, GPR4, GNAI1, TRBC2, EEF1AKMT2, PRM2, JRK, ATPAF2, CLASP2, MBNL2, TRIM62, ZSCAN12,
EDEM1, BIN3-IT1, PKD2L2, NPFFR1, FSCN2, VWA7, DRICH1, MYH15, UCP3, JAK2, FASTKD4, DPYSL4, GNPAT, KMT2D, RPL27, C22orf31, SLC22A3, TRPM3, MCF2, ANKMY1, ABCD4, NR2C1, CNOT8, MKRN7P, ZNF35,
HOXD9, GDF15, SPI1, PLCH1, NPFF, KIAA0319L, KATNBL1, KCNQ4, PRLH, UBP1, NT5M, TRIM31, GSTT4, FAM120C, CRYGC, AMELX, LOC100129648, PRKCG, LOC646934, TRAF3IP3, KCNC2, ZBTB40, ZNF391, TMC7, RBM19,
CFAP70, PRKAA2, MIEF1, TSC22D2, PCDHB11, LIMK1, ZNF135, OPN3, TIMP1, TONSL, RPS23, REPS1, PDCD2, PUM1, FNDC8, PTGER1, SNRK, ATG12, ADRA1A, EEF1G, SLC25A42, GPR32, CYP2A7P1, RPS12, PPY2P,
CDH20, CDC40, BBS10, CEP250, SLC5A4, CDK13, AVP, PGAM2, LHX5, FRK, GDF5, ZNF771, ANKS1B, SUPT20H, AP5Z1, EDRF1, PRKN, TBR1, SCNN1D, NEURL1, PHACTR4, RHBDL1, FOXE3, ACTA1, GDNF,
SPTBN2, BCORL1, PHF24, CRYBA4, BFSP1, FRMD1, IL21, SCTR, LINC00115, PIWIL2, SLC25A16, LOC100130331, LAGE3, CDK5R1, WDR74, ZNF324, NBR2, NPAS1, IGLV6-57, GLI2, CELA2A, SLC7A5, DTNB, DRD4, XYLB,
KIR3DX1, IGHG1, NUP50, FBL, POM121L9P, TLX2, TCP1, RRN3P1, UBOX5, HOXA3, GPT, LOC100506571, NTRK3, KIT, TBX6, ZBED4, H2AC15, CRHR2, TMEM238L, NRG2, LAMA1, PEG10, DRD3, DENND5A, R3HDM1,
TRAPPC8, STAG3L1, KCNK12, ESS2, ELP6, DOC2A, FGF8, BTF3, CRYGD, FOXB1, CEP43, TIMM23, C1orf21, MADD, IFNW1, CUL3, RPLP1, HNF1A, ZNF234, MAST1, KCNAB3, SLC49A3, EXD3, GRTP1, PHF20L1,
IFT140, CADPS2, GALR2, DHX34, PAPOLG, HEYL, NTN3, TPT1, ZMYM4, SMAD6, NRIP2, CBLB, CLCNKB, RBM26, PAK5, SFI1, HNRNPA1, SSTR4, FRMD4A, SLC18A3, ZNF778, PLIN2, QTRT2, PPARD, RPL21,
PRDM16, MYB, MAGI1, ING1, RENBP, VPS33A, COQ6, AQP6, FAM224A, MYCT1, S1PR2, TNNI3K, TELO2, ZNF484, INSL6, NKX2-8, UNKL, MED23, OR2H2, TDRD1, RRP1B, CD84, SELL, IGF2R, BRF1

Down-regulated or lower (300):
CEP97, KCTD20, DYRK1A, TUBA1B, LILRP2, NOS1, H2AC17, DNAH9, TAF1, CALU, DNAJB12, TPRA1, C22orf46P, SLC6A5, ADGRG3, CLTB, STRN, MRC2, RPSA, DRD2, CNR2, NABP1, NAALADL1, PXN, LINC00652,
MAU2, PSG11, FASTK, CHCHD3, ST14, ELL2, SH3PXD2A, DKFZP434A062, OR7E19P, RORB, OR5I1, RDX, GABARAPL2, FAM90A1, RAB7A, HIRIP3, CRELD1, PIGO, KRT36, TMPRSS5, SLC7A8, TBC1D22B, KIR2DL1, FBXW10B, SP1,
TCP11L1, COQ7, ACSL6, KRT83, ATP6V0A1, AP4E1, SIGLEC5, PHLPP2, MRTFA, SMIM2, HEMK1, NFS1, VPS52, SLC25A22, MR1, IDE, BET1L, ASH1L, SMG8, RNF115, MIPEP, COPB2, POMC, ERAP1, SP2,
RNF121, RGS6, VPS11, ATXN7L1, RNFT1, PNLIPRP2, H2BC15, OR11A1, ADD2, MMP19, VAV2, ACOT11, PRAMEF11, KIR2DL5A, FN1, HOXB5, FASLG, ASB7, RECQL5, OSBP2, FLJ20712, ARMC7, WRNIP1, ERMAP, GOLGA8G,
POM121L2, BCO1, NHLH1, CTDSP1, SPACA1, CMKLR1, CPA4, COPS6, SRCAP, BTK, RBBP9, RAD51B, PADI4, NOP16, NAGLU, PKDREJ, ALOXE3, PHEX, ATP2B4, CENPB, HEMK2, TAAR3P, ITGB4, RUNX2, NUDT7,
GPR12, HEXA, SNUPN, SQSTM1, IAPP, DPF3, DIAPH2-AS1, TRIM10, MUC3B, AKIRIN2-AS1, GML, RFPL2, MUS81, ZNF384, SLC66A3, EXOC7, DNMT3L, PDZD7, FAF2, BICD1, ADCK2, RPE, PRKCA, HTR1D, PTPRJ,
TMEM94, COL19A1, CEACAM3, CALCR, USP32, LOC100287590, GLE1, AP4S1, KCNQ3, TAGLN, ADAMTS5, RAD23A, TADA3, ZNF460, PLA2G3, TUBA1A, GP6, MMP20, KCNMB2, HIVEP3, ARK2N, MBTPS2, CHML, MELTF, MT2A,
KRT35, APTX, SUPT6H, PRKRIP1, GOSR2, ARNT, AMBN, LOC100128640, RPUSD2, FNTB, FAS, OPRM1, TEP1, PDE1C, NDUFAF5, PLK4, MPL, CEP104, NAA11, PSMD2, SSX7, TAPBP, DCLRE1B, KCNJ14, PIM1,
SLC19A4P, TTC27, CRLF2, LOC100134713, UBFD1, TRIM23, DNM2, LATS1, GPR107, GDPD2, CHRNA10, TRGV5, CLEC4E, FECH, LRRC41, LOC51145, TMPRSS15, MAPK14, HFE, AGO4, TINF2, ARSB, NIF3L1, TPGS2, IL17RC,
POLDIP3, SCAND2P, PVT1, HS3ST3B1, FKBP8, PXMP4, EPYC, H3C2, RRH, CD68, DNASE2, EEF2KMT, RAD51, ATAD5, ASTE1, TGFBR1, SLC39A9, NEDD4, PIGC, ZNF821, TSPO2, KIR2DL2, HRH2, SNAP23, FEZ2,
CCL25, ASIC4, SLC9A7, RPS6KB2, ARCN1, CFAP410, SRI, BTRC, B4GALNT1, JMJD6, IL3, CASP10, CDC27, CYP2U1, TEX261, TMOD1, ACTR2, COPA, OR1A1, H2AP, GOLGA1, PYHIN1, DOCK5, ZNF7, CRYGB,
HDLBP, ADAMTS6, RMND5B, BICDL1, YY2, KANK3, CCDC82, ZMYM6, MC1R, RPL10, PRRC1, RASSF8, ZMAT5, MYNN, PLPP1, LY6G6E, ART1, ZFPL1, FOXRED2, TUB, WIZ, DSCR4, EIF2B5, ZNF286A, SCN2B
